HCoV-EMC2012_24Hour_23631916_GSE45042
Homo sapiens, Harmonizome dataset GEO Signatures of Differentially Expressed Genes for Viral Infections

Study: GSE45042
Link: http://www.ncbi.nlm.nih.gov/geo/query/acc.cgi?acc=GSE45042
Set type: virus perturbation
Association: gene-virus associations by differential expression of gene following viral infection
Measurement: gene expression by microarray

Increased expression (300):
GNPAT, COMMD7, ATR, PPP3CC, VTI1B, ZNF419, MR1, TMEM183A, MTMR2, PLPBP, ZNF845, MED20, ZNF79, RIOK2, AMZ2P1, INA, ZBTB35, RNF217, ZZEF1, STARD3NL, CEP95, ZNF622, TRAPPC4, GTPBP10, IDI2-AS1,
OXSM, TIMM23, ATP6AP1L, RCOR3, MSANTD4, TRIM32, SNX13, SNAPC5, MKRN2, BIRC6, SLC25A36, VCPIP1, KIN, VPS33A, RANBP17, COP1, LGALSL, KBTBD8, UMPS, CSPP1, MRPL46, WDR73, GRPEL2, RPS3A, PIGH,
SLC25A17, ZNF658, COX10, LMAN2L, HMGN3, C5orf46, MEF2C, CXCL2, RBM18, DTL, TG, NEK4, TMEM208, TUG1, RNF139, CREB1, PDE1C, STK26, PTCD3, UIMC1, POLA1, ZNF226, MAGT1, POFUT3, SMIM29,
PDS5B, LRRC37B, RPL6, ZNF398, PDRG1, RAB3GAP2, TMCC1, CDKN2AIP, ZNF550, USP40, ADORA2B, OSBPL8, TRIM2, DNAH12, NKTR, ARHGAP12, ZNF778, CDC40, TSTD3P, RNF111, CXCL3, MRPS14, IWS1, NOP16, BCDIN3D,
MFAP3, GTF3C6, TEX2, SPATA2, UROS, EIF2D, ZNF84, TAF12, PHF20L1, VIPAS39, C12orf75, PSMC2, RIMOC1, PDE12, ALOX12B, CCL3L3, PHF23, TRAPPC2B, SAR1A, CREB3L3, FAM89A, RASSF3, ZNF383, LONRF3, VPS35,
ERCC4, PDE8A, DDX55, MARK3, FLAD1, DPH2, SLC25A32, TRIM39, REV3L, SAP30BP, PRPF40A, MRM3, CD83, NBAS, PTPDC1, CLDND1, ASCC3, ZNF570, SPHAR, AMZ2, XPR1, TINAG, RUNDC3A, YOD1, CLCF1,
AVL9, OSBPL11, GGNBP2, E2F6, METTL5, ELAC1, LDHA, RPP14, APOO, ZNF558, SNHG5, SKIL, RPS27A, CRYBB2, NUMB, RRP8, RPIA, EMC8, VMA12, SRSF12, MTFMT, ARIH1, TADA2A, GOLGA1, RPL3,
NUP155, ZNF561, ZNF671, ZNF547, SENP7, SNX1, ANKRD12, ADGRL2, TRIP4, STYK1, CZIB, LRRC40, CDKL3, ZNF232, GDF11, MRPS18C, POLR3B, UVRAG, RPA2, RANBP1, RAD1, MRPL33, DNAJC27, ZNF211, MRPL27,
RDH14, ZCCHC17, MRPS22, RC3H1, TAF9, NCOA5, FAM86FP, FIP1L1, TAB3, WDR20, ZFP1, PPM1D, RARS1, PEX12, RNASEL, GOPC, ZNF284, ZNF256, WASHC4, RPL21, CHMP3, CYREN, RMP64, VCF1, ETAA1,
ITGAE, SMU1, HNRNPC, CCDC59, ACSM2A, ZBTB17, ANKRD49, ERV9-1, AP3S1, SNX2, RRN3P1, RO60, ST7L, UBAP1L, APTX, ZNF7, PLEKHO1, LOC100129138, BBS4, MAPK15, UBE2F, RSF1, TC2N, VEZT, TSPAN17,
TRAF6, AEN, WDR37, GRID2, SLC2A13, TYROBP, NMRK1, AOC3, TMEM80, ZNF416, MRPL39, YTHDF2, LIN9, MSX2P1, SRSF10, DARS1, MED8, SSH1, COL23A1, RBBP8, PLAAT1, KLHL12, CLCA3P, HACL1, MCPH1,
SQOR, C9orf85, PUM2, HAPSTR1, BAG1, PSEN1, LINS1, JAGN1, CASP4, RIT1, HNRNPH3, ZNF12, ADPRM, TOPORS, HAUS2, PDCD2, PIWIL4, YTHDC1, NEK6, MRPL21, IL1A, GCSH, SDHAF2, MIR31HG, RPLP1

Decreased expression (300):
VKORC1L1, GSTM1, GTF2A1, PROSER1, KCNK6, SYAP1, CASK, ZHX2, KLF5, CYP2D6, MBOAT2, PDXDC2P-NPIPB14P, SLC25A22, TSPAN14, RBPMS, KIF21B, TGFB2, DHRS7, TMEM105, MTAP, NME2, C1D, GOT2, RBM14, SH3YL1,
LDAF1, IQGAP2, NCSTN, HCN3, TGOLN2, GLG1, SURF4, SLC68A1, LIAT1, RAC1, PHLPP1, MARVELD3, SFPQ, CHRNA5, PALLD, KRTAP2-3, S100A6, EIF3F, SPG21, GLRX2, SHANK2, CYFIP1, FOXD1, P4HB, WNK1,
SHTN1, LAMB3, LY75, CCDC57, RTN4, MAPK1, GPC2, FERMT1, ATP1B1, BACE2, AIFM1, CXCL16, SF3A1, SOX1, TMCO6, LOC79999, ELOVL7, HAUS7, GOLPH3, SLC12A2, FYCO1, ATP2A2, PCYOX1, GLS, SYNE2,
SH3BGRL3, TRA2A, CHST12, EXT2, ASPH, NEO1, UBQLN2, ALS2CL, MANEAL, STK24, NF2, CERS6, MARS1, VCL, URB1-DT, GBP3, SMOC1, TRUB2, STC1, TCAF1, OR7E156P, SSBP4, LINC00265, ZDHHC7, TMEM107,
NDFIP1, RTN3, MIA3, IGFBP3, MBLAC2, ALYREF, R3HDM1, ITGA2, MED29, KLRG2, UNK, GNB1, SLC44A2, SLX4, MAOB, MAP2K5, HNRNPA3, MAST3, NPC1, FZD8, GAB1, SERINC5, SLC25A37, RABIF, MYADM,
LACC1, SIPA1L3, CYB5R3, LINC03124, GABARAPL2, TMEM41B, SLC25A27, DUSP19, CROCCP2, RPS28, ZNF589, GPR161, ENGASE, TMOD3, CKAP4, RGCC, BMPR2, LOC644189, ERI3, SLC6A6, DUSP3, SCLT1, KEAP1, GALNT2, PIGO,
LPGAT1, UPF1, TOR1AIP2, DDX54, CLU, POGZ, CXorf38, TAF6, PYGO2, PDIA3, TPD52, RTCA, KATNAL1, PCBD2, PERP, EPOP, PWWP2B, ERICH1, HSP90AA4P, DRC4, FBXO9, SULT1A2, TMEM129, SMYD4, DGCR2,
ADAM28, CDX2, SRRM1, NOMO1, CBX1, UBE2L3, LMNB2, CCNY, NDUFB4, BLOC1S4, OGT, EID1, DNAJC9, LOC100288893, UBAP2, KDELR1, UHMK1, PRMT2, MEIS3P1, SMARCA5, FCRLB, ZNF575, ITFG2, FOXQ1, NHERF2,
STAU1, PCDHAC2, TOM1L1, SH2B3, DPAGT1, BPTF, ARPC5, PTER, SEC13, AGAP1, GSTM3, SPTLC3, LITAF, HLA-E, PPP1R35, GOLM2, TPM2, MRPL30, ISY1, SCAMP2, CYP4F3, LINC02901, LRPAP1, C3, NFIB,
AEBP2, CCDC137, HLA-DRB5, TRAM2, PYGL, EXOSC6, SRRT, POF1B, ANKRD11, COQ8A, HADHA, SPOCK2, FN3KRP, SLC20A2, EPN3, CCDC91, SPAG16, ANGEL1, ITPR3, PSMA3-AS1, PFKM, HUWE1, SOX13, PRKCA, FAM117A,
FAT4, ZMIZ2, HNRNPH1, PEBP1, ADGRL1, CTNNB1, DDB1, KDM3B, SENP3, MAPK1IP1L, CSK, PTP4A1, KCNQ1, LPP, GMDS, EEPD1, MXI1, FBXO46, DPYSL2, SKI, SCARB2, COL4A3, FAM161A, AKR1B10, CDH1,
TSEN34, DEAF1, ABHD2, ATP6V1H, NHSL3, TUBA4A, CTDSPL, PTPN23, TRIM8, KDSR, FBXL17, HLA-C, PLEKHS1, RSL24D1, TMEM187, KCNMB4, ARMC10, OR7E14P, PITPNC1, CDC42EP1, LMAN1, PRSS12, PNPO, SOD3, MMS19
